Erdafitinib _CHP-212
Homo sapiens, Harmonizome dataset Tahoe Therapeutics Tahoe 100M Perturbation Atlas

Erdafitinib perturbation in CHP-212 cell line (Tahoe Therapeutics)

Set type: drug perturbation
Association: gene-drug perturbation associations by differential expression of gene following drug perturbation
Measurement: gene expression by RNA-seq

Increased expression (100):
- HSP90AB1 (heat shock protein 90 alpha family class B member 1)
- IGF2 (insulin like growth factor 2)
- PABPC1 (poly(A) binding protein cytoplasmic 1)
- EEF2 (eukaryotic translation elongation factor 2)
- NDRG1 (N-myc downstream regulated 1)
- HNRNPA1 (heterogeneous nuclear ribonucleoprotein A1)
- RPL23 (ribosomal protein L23)
- EIF1 (eukaryotic translation initiation factor 1)
- NALF1 (NALCN channel auxiliary factor 1)
- FMN1 (formin 1)
- SLIT2 (slit guidance ligand 2)
- RPS12 (ribosomal protein S12)
- RPL37A (ribosomal protein L37a)
- TRIO (trio Rho guanine nucleotide exchange factor)
- ZSWIM6 (zinc finger SWIM-type containing 6)
- SET (SET nuclear proto-oncogene)
- HSP90AA1 (heat shock protein 90 alpha family class A member 1)
- RPS3 (ribosomal protein S3)
- PDE10A (phosphodiesterase 10A)
- RPL26 (ribosomal protein L26)
- RPL35A (ribosomal protein L35a)
- RACK1 (receptor for activated C kinase 1)
- TLE4 (TLE family member 4, transcriptional corepressor)
- RPS19 (ribosomal protein S19)
- RPL7 (ribosomal protein L7)
- NFKB1 (nuclear factor kappa B subunit 1)
- NR4A3 (nuclear receptor subfamily 4 group A member 3)
- EGR1 (early growth response 1)
- MYH9 (myosin heavy chain 9)
- BPTF (bromodomain PHD finger transcription factor)
- TOP2A (DNA topoisomerase II alpha)
- BNIP3 (BCL2 interacting protein 3)
- LDHA (lactate dehydrogenase A)
- SPTBN1 (spectrin beta, non-erythrocytic 1)
- KLHL13 (kelch like family member 13)
- B2M (beta-2-microglobulin)
- SFTPA2 (surfactant protein A2)
- FAM107B (family with sequence similarity 107 member B)
- CENPF (centromere protein F)
- RPS8 (ribosomal protein S8)
- PGK1 (phosphoglycerate kinase 1)
- FTL (ferritin light chain)
- MCL1 (MCL1 apoptosis regulator, BCL2 family member)
- RPL19 (ribosomal protein L19)
- THBS1 (thrombospondin 1)
- RPS2 (ribosomal protein S2)
- TPI1 (triosephosphate isomerase 1)
- RPL7A (ribosomal protein L7a)
- SPTAN1 (spectrin alpha, non-erythrocytic 1)
- COL4A2 (collagen type IV alpha 2 chain)
- MAP1B (microtubule associated protein 1B)
- PCBP2 (poly(rC) binding protein 2)
- RPS27A (ribosomal protein S27a)
- ASPH (aspartate beta-hydroxylase)
- FERMT2 (FERM domain containing kindlin 2)
- ANTXR1 (ANTXR cell adhesion molecule 1)
- DST (dystonin)
- TMSB10 (thymosin beta 10)
- NAP1L1 (nucleosome assembly protein 1 like 1)
- RPS27 (ribosomal protein S27)
- SQSTM1 (sequestosome 1)
- PRRC2C (proline rich coiled-coil 2C)
- ITGA1 (integrin subunit alpha 1)
- ENO1 (enolase 1)
- CSDE1 (cold shock domain containing E1)
- APLP2 (amyloid beta precursor like protein 2)
- KTN1 (kinectin 1)
- CSNK1A1 (casein kinase 1 alpha 1)
- TBC1D5 (TBC1 domain family member 5)
- HNRNPC (heterogeneous nuclear ribonucleoprotein C)
- NFE2L1 (NFE2 like bZIP transcription factor 1)
- RAD51B (RAD51 paralog B)
- RPS25 (ribosomal protein S25)
- RPL3 (ribosomal protein L3)
- RPS17 (ribosomal protein S17)
- RPL36 (ribosomal protein L36)
- NFIB (nuclear factor I B)
- VCL (vinculin)
- NPM1 (nucleophosmin 1)
- RPL37 (ribosomal protein L37)
- RPL30 (ribosomal protein L30)
- DUSP10 (dual specificity phosphatase 10)
- FTH1 (ferritin heavy chain 1)
- RPS14 (ribosomal protein S14)
- LRP1B (LDL receptor related protein 1B)
- PLPP1 (phospholipid phosphatase 1)
- HNRNPA2B1 (heterogeneous nuclear ribonucleoprotein A2/B1)
- EGFR (epidermal growth factor receptor)
- THSD4 (thrombospondin type 1 domain containing 4)
- RPL17-C18orf32 (RPL17-C18orf32 readthrough)
- PTPRK (protein tyrosine phosphatase receptor type K)
- MKI67 (marker of proliferation Ki-67)
- AOPEP (aminopeptidase O (putative))
- ADAMTS9 (ADAM metallopeptidase with thrombospondin type 1 motif 9)
- DOCK5 (dedicator of cytokinesis 5)
- IMMP2L (inner mitochondrial membrane peptidase subunit 2)
- LAMC1 (laminin subunit gamma 1)
- SLITRK6 (SLIT and NTRK like family member 6)
- S100A9 (S100 calcium binding protein A9)
- HSPA8 (heat shock protein family A (Hsp70) member 8)

Decreased expression (100):
- NRG1 (neuregulin 1)
- DDX1 (DEAD-box helicase 1)
- HSPA5 (heat shock protein family A (Hsp70) member 5)
- LINGO2 (leucine rich repeat and Ig domain containing 2)
- GULP1 (GULP PTB domain containing engulfment adaptor 1)
- P4HB (prolyl 4-hydroxylase subunit beta)
- LPIN1 (lipin 1)
- LSAMP (limbic system associated membrane protein)
- B3GALT1 (beta-1,3-galactosyltransferase 1)
- ASH1L (ASH1 like histone lysine methyltransferase)
- WDR45B (WD repeat domain 45B)
- SYT1 (synaptotagmin 1)
- ATRNL1 (attractin like 1)
- AHR (aryl hydrocarbon receptor)
- RPTOR (regulatory associated protein of MTOR complex 1)
- SEC31A (SEC31 homolog A, COPII component)
- SMURF2 (SMAD specific E3 ubiquitin protein ligase 2)
- RBMS3 (RNA binding motif single stranded interacting protein 3)
- DTNA (dystrobrevin alpha)
- MDM2 (MDM2 proto-oncogene)
- SCD (stearoyl-CoA desaturase)
- DPH6 (diphthamine biosynthesis 6)
- CPED1 (cadherin like and PC-esterase domain containing 1)
- HELZ (helicase with zinc finger)
- TENT5A (terminal nucleotidyltransferase 5A)
- LIMCH1 (LIM and calponin homology domains 1)
- PTK2 (protein tyrosine kinase 2)
- MSI2 (musashi RNA binding protein 2)
- IRF2BP2 (interferon regulatory factor 2 binding protein 2)
- FBXL20 (F-box and leucine rich repeat protein 20)
- SETD5 (SET domain containing 5)
- IGF1R (insulin like growth factor 1 receptor)
- CALD1 (caldesmon 1)
- HAND2 (heart and neural crest derivatives expressed 2)
- UBR5 (ubiquitin protein ligase E3 component n-recognin 5)
- MMAB (metabolism of cobalamin associated B)
- AUTS2 (activator of transcription and developmental regulator AUTS2)
- ACTG1 (actin gamma 1)
- PRKG1 (protein kinase cGMP-dependent 1)
- SEPTIN2 (septin 2)
- RPS24 (ribosomal protein S24)
- ZNF804A (zinc finger protein 804A)
- ZNF124 (zinc finger protein 124)
- IGF2BP3 (insulin like growth factor 2 mRNA binding protein 3)
- ADARB1 (adenosine deaminase RNA specific B1)
- ZMYM2 (zinc finger MYM-type containing 2)
- NBEA (neurobeachin)
- ANKRD17 (ankyrin repeat domain 17)
- AKT3 (AKT serine/threonine kinase 3)
- REV3L (REV3 like, DNA directed polymerase zeta catalytic subunit)
- FNDC3B (fibronectin type III domain containing 3B)
- HIP1 (huntingtin interacting protein 1)
- ASAP1 (ArfGAP with SH3 domain, ankyrin repeat and PH domain 1)
- GPC6 (glypican 6)
- MDM4 (MDM4 regulator of p53)
- LCORL (ligand dependent nuclear receptor corepressor like)
- GOSR1 (golgi SNAP receptor complex member 1)
- MTHFD1L (methylenetetrahydrofolate dehydrogenase (NADP+ dependent) 1 like)
- COL18A1 (collagen type XVIII alpha 1 chain)
- SF3B3 (splicing factor 3b subunit 3)
- STXBP5 (syntaxin binding protein 5)
- CFDP1 (chromatin remodeling protein CFDP1)
- CCNI (cyclin I)
- RANBP17 (RAN binding protein 17)
- RBFOX2 (RNA binding fox-1 homolog 2)
- TCERG1 (transcription elongation regulator 1)
- IARS1 (isoleucyl-tRNA synthetase 1)
- TAF1D (TATA-box binding protein associated factor, RNA polymerase I subunit D)
- ACBD6 (acyl-CoA binding domain containing 6)
- SNX13 (sorting nexin 13)
- PIBF1 (progesterone immunomodulatory binding factor 1)
- ANKS1B (ankyrin repeat and sterile alpha motif domain containing 1B)
- FNBP1 (formin binding protein 1)
- GNAQ (G protein subunit alpha q)
- YEATS2 (YEATS domain containing 2)
- PFKFB4 (6-phosphofructo-2-kinase/fructose-2,6-biphosphatase 4)
- WSB1 (WD repeat and SOCS box containing 1)
- FKBP10 (FKBP prolyl isomerase 10)
- SLC39A10 (solute carrier family 39 member 10)
- ANKRD28 (ankyrin repeat domain 28)
- BZW1 (basic leucine zipper and W2 domains 1)
- PLCB4 (phospholipase C beta 4)
- TFB1M (transcription factor B1, mitochondrial)
- PCNX4 (pecanex 4)
- MCPH1 (microcephalin 1)
- H3-3B (H3.3 histone B)
- DLC1 (DLC1 Rho GTPase activating protein)
- TNRC6B (trinucleotide repeat containing adaptor 6B)
- PPM1D (protein phosphatase, Mg2+/Mn2+ dependent 1D)
- ATM (ATM serine/threonine kinase)
- PPIB (peptidylprolyl isomerase B)
- HERPUD1 (homocysteine inducible ER protein with ubiquitin like domain 1)
- SLC8A1 (solute carrier family 8 member A1)
- ATXN2 (ataxin 2)
- RBPJ (recombination signal binding protein for immunoglobulin kappa J region)
- COPB1 (coat protein complex I subunit beta 1)
- LARGE1 (LARGE xylosyl- and glucuronyltransferase 1)
- NSD3 (nuclear receptor binding SET domain protein 3)
- CDC27 (cell division cycle 27)
- DNAJC3 (DnaJ heat shock protein family (Hsp40) member C3)
